# MK-8353_H4

Organism: Homo sapiens
Source: Harmonizome dataset Tahoe Therapeutics Tahoe 100M Perturbation Atlas
Set type: drug perturbation
Association: gene-drug perturbation associations by differential expression of gene following drug perturbation
Measurement: gene expression by RNA-seq

MK-8353 perturbation in H4 cell line (Tahoe Therapeutics)

Increased expression (100):
IGFBP3, HSP90B1, COL6A3, CANX, PLOD2, PDIA3, B2M, AHNAK, CXCL8, P4HA1, GBE1, HSPA5, FAM13A, TIMP3, VIM, KYNU, ENO1, P4HB, TPM4, FNDC3B, AKAP12, LMAN1, ERO1A, IGF2BP3, MMP12,
LRRFIP1, ERRFI1, CD44, HILPDA, ITGA2, IFIT2, CALR, IGFBP5, TOP2A, ZNF395, SQSTM1, PDIA4, LOXL2, LOX, TGFBI, ASPH, DST, CENPF, MKI67, OSMR, CALU, GAPDH, LAMC1, PGK1, APP,
HERC4, MORF4L2, ANLN, NAV2, LDHA, HSP90AB1, HSPA9, FHIP1A, PMAIP1, IFIT3, TRIO, NR3C1, KDELR2, NFKB1, KMT2C, SPAG9, TNS3, HLA-B, FNIP1, GOLGB1, HYCC1, MXI1, MYO1B, SRP54, YEATS2,
IL6ST, MYO10, PTGS2, SLC38A1, RBPJ, MAP1B, BACE2, ANXA2, SEC31A, JUN, MAGI2, HDAC9, CALM2, CADM1, SDK1, PPP1R15A, HIP1, NEDD4, UBC, STC1, MYLK, BNIP3, PDIA6, TMEM41B, BIRC2

Decreased expression (100):
MT2A, FTL, NALF1, RPL37A, RPS3, PDE4D, TMSB10, HNRNPA2B1, RPLP2, RPL9, RPS16, RPS19, RPS12, RPS23, BRD4, KCNQ5, MCL1, RPL13A, RPL36, CDK14, RPL35A, CDK13, FLNA, IMMP2L, ADAMTS6,
FARS2, RPS27A, INTS6, HNRNPH1, TJP1, RPL19, GANAB, UBAP2, TIMP1, USP34, R3HDM2, PTMA, RPS11, RPS21, RPL28, RPL11, PHIP, RPL26, EXT1, FHL2, BBS9, PFN1, RASSF8, PSMD14, ASCC3,
RPS20, RPS8, STRN3, RPS10, RPS13, MAML3, PHF14, VCL, TTYH3, KDM3B, HLCS, GSK3B, LUC7L3, SYT1, CNOT1, RPL37, KLHL29, ITPR2, RPS29, PCNT, RPS5, ENO2, PDHX, TBCA, METTL15,
EIF2S2, CYB5R3, RNF216, RPL27A, MT1X, CSNK1A1, CTNNB1, FER, ALMS1, NPTN, COX6B1, HAPSTR1, KCNMA1, KCTD16, SMURF2, PTK2, HMGA1, RBM25, NEK11, RPL38, PLCB1, CEMIP, RPS15, EIF5B, PTPRN2
